Organism: Homo sapiens
Source: BioGRID ORCS
Library: CRISPRn phosphatase domain library (Vakoc, 2022) (CRISPRn, knockout, Cas9)
Format: Pool, negative selection
Genes scored: 217
Analysis: Log2 Fold Change (L2FC)
Hit criterion: Score.1 (Log2FC) < -1.25
Study: Polyanskaya SA (2022), PMID 35021089

Hits (15):
- PPP2CA (protein phosphatase 2 catalytic subunit alpha): Log2FC -5.63
- SSU72 (SSU72 homolog, RNA polymerase II CTD phosphatase): Log2FC -4.64
- TIMM50 (translocase of inner mitochondrial membrane 50): Log2FC -3.78
- PTPMT1 (protein tyrosine phosphatase mitochondrial 1): Log2FC -3.45
- PPP4C (protein phosphatase 4 catalytic subunit): Log2FC -3.37
- RNGTT (RNA guanylyltransferase and 5'-phosphatase): Log2FC -3.34
- PMM2 (phosphomannomutase 2): Log2FC -3.11
- PTPN11 (protein tyrosine phosphatase non-receptor type 11): Log2FC -2.87
- PPP1CB (protein phosphatase 1 catalytic subunit beta): Log2FC -2.41
- SACM1L (SAC1 like phosphatidylinositide phosphatase): Log2FC -2.22
- PTPN23 (protein tyrosine phosphatase non-receptor type 23): Log2FC -2.2
- PNKP (polynucleotide kinase 3'-phosphatase): Log2FC -2.06
- CTDP1 (CTD phosphatase 1): Log2FC -1.85
- CTDSPL2 (CTD small phosphatase like 2): Log2FC -1.69
- PPP6C (protein phosphatase 6 catalytic subunit): Log2FC -1.32

Screen: Cell-essential genes in SEM
Cells: SEM (Lymphoma or Leukaemia Cell Line)
Setup: Timecourse, 10 Doublings
Phenotype: cell proliferation
